Gene list: MGS559 Human mixed sex skeletal muscle v heart atrium GSE7307
Species: Homo sapiens
Database: Enrichr library SysMyo Muscle Gene Sets
Study: GSE7307
Set type: genes differentially expressed in disease samples or models against controls
Resource: http://sys-myo.rhcloud.com/

Up-regulated or higher (134):
AC005523.2, ACHE, ACTN3, ADSS1, AGPAT5, ALKBH3, AMPD1, ANKRD23, APOBEC2, ASB2, ASB5, ATP2A1, BIN1, BRF2, C10orf71, CA3, CACNA1S, CACNA2D1, CACNB1, CACNG1, CAMK2G, CAND2, CASQ1, CASTOR3P, CHRNB1,
CNKSR1, COQ8A, CORO6, CRAT, CRIM1-DT, CUTC, CXCL14, CYB5R1, DDIT4L, DEPTOR, DUSP13B, DUSP26, DVL1, ENO3, EPDR1, FBP2, FEM1A, FHL3, FHOD1, FOXD1-AS1, GMPR, GPT2, HDAC4, HJV, IDI2,
IGDCC4, IL17D, IMPA2, ITGB6, JPH1, KBTBD12, KLHL34, KLHL40, KLHL41, LRRC2, LRRC20, LSMEM1, MACROD1, MAPT, MEF2C, MIR1-1HG, MRLN, MSS51, MYBPC1, MYBPC2, MYF6, MYH1, MYH2, MYL1, MYL11,
MYLK2, MYOZ1, NEB, NEDD4, NXN, OPTN, P2RY2, PCBD2, PCNT, PHKA1, PKIA, PLAAT1, PLCD4, PPDPFL, PPP1R27, PRKCQ, PRKCQ-AS1, PTP4A1, PYGM, PYGO1, RAPSN, RGMA, RNF123, RP1-193H18.2, RP11-164P12.5,
RP11-451G4.2, RPL3L, RPUSD4, RTN2, RXRG, RYR1, SCN4A, SERINC2, SGCA, SIX1, SLC47A1, SLC7A2, SMTNL1, STAC3, STK25, SYPL2, TBX15, TEAD4, TMEM38A, TMEM52, TNNC2, TNNI1, TNNI2, TNNT1, TNNT3,
TPM2, TRIM7, TRIM72, TUBA4A, UBAC1, VGLL2, XIRP2, YBX3, ZNF703
